Organism: Homo sapiens
Source: Enrichr library Sciplex Drug Perturbation Signatures 2025
Set type: genes differentially expressed after treatment with a drug or compound
Resource: https://jaspar.elixir.no/

Up-regulated or higher (499):
ABI2, ABL1, ADAM10, ADGRG6, ADIPOR2, ADNP, AGAP1, AGR2, AKAP9, ANAPC16, ANKRD28, ANKS3, AOPEP, API5, APP, ARB2A, ARHGAP26, ARHGAP5, ARHGEF3, ARID1B, ARIH1, ARIH2, ARL15, ARSD, ARSG,
ASAP2, ASF1B, ASXL2, ATP2B4, ATP6V1G1, ATP9A, ATRNL1, ATXN3, ATXN7, AVL9, B4GALT1, BAG1, BASP1, BAZ1A, BCKDHB, BCL2L1, BICRAL, BRAF, BRD4, BRWD1, BTBD10, BTBD9, CABLES1, CACNG4, CADM1,
CALCR, CALU, CAMSAP2, CAPN2, CAPN7, CAPNS1, CATSPERG, CBX4, CCAR1, CCDC14, CCDC171, CCDC186, CCDC6, CCT4, CDC25B, CDKAL1, CDPF1, CDYL2, CELF1, CERS6, CHD1, CHML, CLASP2, CLEC16A, CLINT1,
CLTC, CNKSR3, CNOT1, CNOT10, COBL, COL12A1, COL18A1, COL4A5, COP1, COQ10B, COX5B, COX8A, CPT1A, CRIM1, CSDE1, CSNK1A1, CST3, CTCF, CTNNA3, CTNND1, CUEDC1, CYTH2, DARS1, DCBLD2, DCDC2,
DDX50, DEGS2, DENND4A, DEPDC1B, DPH6, DSCAM, DSPP, EDC3, EEA1, EEF1A1, EEF2, EGR1, EHBP1, EIF2AK3, ELAPOR1, ELOVL2, EMC10, EML4, ENO1, ENOSF1, ENSA, EP400, EPCAM, EPHA4, EPS15L1,
ERBB3, ERC2, ERRFI1, ESYT2, ETF1, EVL, EXPH5, FARS2, FARSA, FBXL17, FCHSD2, FOS, FOSL2, FOXP1, FREM2, FRS2, FUS, FZR1, GABPB2, GAN, GAPDH, GAREM1, GNS, GPATCH2, GPRC5A,
GREB1, GREB1L, GRSF1, GTF2A1, H3-3B, HADHA, HDAC7, HEATR6, HIVEP3, HLA-E, HLCS, HMCN1, HNRNPC, HNRNPD, HOMER2, HOOK2, HP1BP3, HSDL2, HSP90B1, ICA1, IER2, IGFBP5, IGSF1, IMMP2L, IMPDH2,
INO80, IQGAP1, IRS1, ITFG2, ITGB4, ITPKC, ITPR2, ITSN1, JARID2, JPT1, KALRN, KAZN, KDM5B, KIF14, KIF16B, KIF1B, KMT2C, KRT18, KRTAP11-1, LARP1, LATS2, LDLRAD3, LEO1, LGALS3, LLGL2,
LOC102724023, LY6E, MACC1, MACROD2, MALRD1, MAML2, MAN2A1, MAP3K14, MAP3K3, MAP3K9, MAP4, MAPK1IP1L, MAPKAP1, MAST4, MBNL1, MBTD1, MCFD2, MDM2, MDN1, MELK, METTL16, MGME1, MGST1, MIA2, MINDY2,
MLEC, MMS19, MNT, MNX1, MPG, MPP2, MPZL3, MRPS18B, MRTFA, MSI2, MSL2, MTMR3, MYADM, MYH9, MYL6, MYO5C, MYO9A, MYOF, NAAA, NCKAP5, NCOA1, NEDD8, NEDD9, NEK7, NELFCD,
NF1, NHS, NIN, NKAIN1, NMD3, NMRAL1, NONO, NOP58, NPAS3, NPC1, NPEPPS, NR4A1, NR4A3, NRAS, NSMCE2, NT5DC1, NUAK1, NUP160, NUP210, OCLN, OGA, PA2G4, PABPC1, PAPSS2, PARD3B,
PARD6B, PATJ, PAWR, PBX1, PCMT1, PCSK6, PDE8A, PDXK, PGPEP1, PHACTR2, PHB1, PHF20L1, PIGU, PIK3CB, PIK3R1, PIKFYVE, PKP4, PLA2G12A, PLCB4, PLEKHH2, PLPP1, POGZ, POLR2A, POMT2, PPFIA1,
PPIP5K2, PPM1D, PPP1R15B, PREPL, PRKCH, PRMT6, PROC, PRR11, PRRC2C, PSD3, PTMA, PTPN1, PTPN14, PTPRA, PTPRF, PXDN, RAB10, RAB5A, RAB6A, RABGAP1L, RABGEF1, RACK1, RAD21, RAD23B, RAD54L2,
RAD9A, RANBP17, RARS2, RBM15, RBM3, RBM47, RC3H2, REEP5, REPS1, RHEB, RHPN2, RIN2, RNASEH2A, RNF103-CHMP3, RNF130, RNF26, RNF38, ROBO1, RPL11, RPL12, RPL13A, RPL14, RPL15, RPL18, RPL19,
RPL30, RPL34, RPL37A, RPL7A, RPL8, RPLP1, RPN2, RPS12, RPS16, RPS18, RPS2, RPS20, RPS21, RPS27, RPS3, RPS4X, RPS7, RPS8, RPSA, RUSC2, RYBP, S100A10, S100A11, SACK1B, SAMD1,
SCUBE2, SDK1, SEC16A, SELENOI, SEMA3C, SERINC5, SERPINE1, SET, SETD3, SETX, SFI1, SGCG, SGMS1, SH3D19, SH3RF1, SHISA9, SIN3A, SKIL, SKP1, SLC24A3, SLC25A21, SLC25A3, SLC25A33, SLC25A43, SLC2A13,
SLC35D4, SLC39A6, SLC4A7, SLC7A2, SMAD3, SMARCC2, SMC4, SMYD3, SNX27, SNX29, SOS1, SPECC1, SPIDR, SPTLC2, SRBD1, SS18L1, STAMBP, STC2, STRBP, STX8, SUMF1, SUMO2, SVIL, SYNE2, SYT12,
SYTL5, TAOK1, TCTN3, TET3, TFF1, TFRC, THRAP3, THSD4, TIMP1, TIMP3, TJP1, TMBIM6, TMEM117, TMEM150C, TMEM222, TMEM238, TMEM87A, TMSB4X, TNKS, TNRC18, TOM1, TOMM70, TPM1, TPM4, TPT1,
TRAK1, TRIM44, TRPM7, TSEN2, TSLIG1, TSPAN12, TSPAN15, TSPAN9, TTC23, TUBD1, TUFT1, TXNDC12, UBAP1, UBE2G1, UBE2G2, UBE4B, UFL1, UQCRH, USP22, UTRN, VASP, VEZT, VMP1, VPS4B, VSIG10,
VWA8, WDR44, WDR59, WDR6, WIPF1, WWC2, XPO1, XYLT1, YME1L1, YWHAZ, ZBTB20, ZC3H7A, ZDHHC14, ZMIZ1, ZMYND11, ZNF106, ZNF146, ZNF331, ZNF33A, ZNF43, ZNF704, ZNRF1, ZNRF3, ZWILCH

Down-regulated or lower (499):
ABAT, ABHD12, ACACA, ACAP2, ACBD5, ACYP2, ADAR, ADGRL1, AFG2A, AHCTF1, AHCYL1, AK3, AKAP1, AKAP10, AKAP13, AKR7A2, ALG12, ALKBH1, AMBRA1, ANKRD12, ANKRD13C, ANKRD17, ANKRD50, APLP2, ARF3,
ARFGEF1, ARFGEF2, ARFIP1, ARID1A, ARID4B, ARMH3, ASCC3, ASH1L, ATAD2, ATE1, ATF7IP, ATG3, ATP1A4, ATP6AP1, ATP6V0E1, ATP6V1H, ATRAID, ATXN7L1, BAZ1B, BCAS1, BCAS3, BCAS4, BCL9L, BCLAF1, BICDL1,
BID, BIN3, BIRC6, BLTP3A, BMAL2, BRCA2, BRI3BP, BTBD7, BTG1, CAMK1D, CAMK2D, CAND1, CAPN8, CAPZA1, CARMIL1, CBL, CCDC124, CCDC170, CCNI, CCSER1, CCSER2, CD46, CDC5L, CDR2, CDT1,
CELSR1, CELSR2, CENATAC, CENPB, CENPP, CFAP44, CFAP97D1, CHCHD3, CHD6, CHD9, CHEK2, CIRSR, CMC2, CMIP, CNNM4, CNOT4, COPE, COX4I1, CPA6, CREB1, CREBBP, CRK, CRTC1, CRTC3, CSNK1G3,
CTSD, CUX1, CYBA, CYP1B1, CYP20A1, DAD1, DARS2, DCAF1, DCAF10, DCPH1, DDX55, DDX56, DENND1A, DEPDC5, DHRS7B, DIAPH2, DIS3L, DLG1, DLG5, DNAJC1, DNAJC2, DNMBP, DNTTIP2, DOCK9, DPEP2,
DRAM1, DTNA, DTNB, EEIG1, EIF2AK2, EIF2AK4, EIF3J, EIF4B, EIF4G1, EIF5B, ELOF1, EMCN, EMP2, EPC2, ERBB4, ESR1, EVI5, EXOC5, EXOSC1, FAM120A, FAM120B, FAM234A, FANCD2, FASN, FDFT1,
FGF13, FIGN, FKBP4, FOCAD, FOXN3, FRYL, FTO, FTSJ3, FXYD3, GABPB1, GALK2, GALNT10, GAPVD1, GATA3, GEMIN5, GHITM, GIPC1, GLCCI1, GLO1, GLRA3, GLUL, GNA14, GNAI2, GNGT1, GPATCH8,
GPC6, GPD1L, GRINA, GRTP1, GSE1, GTF2I, GTF3C2, H2AC6, H2BC5, HDAC2, HDLBP, HECTD1, HECTD4, HERC2, HIP1, HNRNPA2B1, HNRNPU, HNRNPUL1, HS6ST3, HSPA4, HSPA5, HSPB1, HSPD1, IBTK, IDH2,
IFI27, IFI6, IFITM2, IGBP1, IGF1R, ILF3, INPP4B, INSR, ISG15, ISY1-RAB43, ITCH, ITFG1, ITGB1, ITM2B, KDM3B, KDM6A, KHDC4, KITLG, KMT2E, KPNA6, KPNB1, KTN1, KYNU, LARP4B, LDLR,
LIMK2, LITAF, LPCAT1, LRIF1, LRMDA, LRP1B, LTN1, LYPD6B, LYPLA1, MACROH2A1, MAGT1, MAN1A1, MAP3K1, MAP3K11, MAP4K3, MAPK1, MAPK6, MAVS, MBD5, MCM7, MCM9, MDM4, MECOM, MED12, MED13,
MED13L, MEF2A, METTL8, MLPH, MON2, MPP7, MREG, MRFAP1, MRPS34, MTIF2, MTRFR, MUSK, MYH10, MYO5A, MYO6, NAA15, NCAPG2, NCOA2, NCOA3, NCOR2, NDUFB2, NECTIN2, NFAT5, NFATC2IP, NHP2,
NIPAL2, NIPBL, NLN, NOS1AP, NOSIP, NPLOC4, NPTN, NRDC, NRIP1, NSD2, NT5C2, NUP58, NUP98, OAS3, OLA1, OSBPL8, OSGIN2, PACS1, PACSIN2, PAFAH1B1, PARD3, PARG, PARP14, PARP9, PBX3,
PCBP3, PCDHB16, PCLO, PCNX1, PDIA6, PFN1, PHC3, PHIP, PHTF2, PICALM, PIEZO1, PIK3C2A, PIK3C3, PKIB, PLCB1, PLIN3, PLXNA4, PLXND1, PMEPA1, POLA2, POLR2B, POM121, PPM1A, PPM1G, PPP1R12A,
PPP1R13B, PPP2R2D, PPP2R5E, PPP3CA, PRKAR1B, PRKAR2A, PRKCE, PRKCSH, PRLR, PRRC2B, PRSS8, PSEN1, PSMA3, PSMD12, PTGES3, PTK2, PTP4A2, PTPN13, PTPN18, PTPRK, PUM1, PUM2, QRICH1, R3HDM2, RAB11FIP3,
RAB2A, RAB31, RAB3GAP2, RAB7A, RABGAP1, RAD23A, RAD51B, RALGPS2, RALY, RANGAP1, RAP1GDS1, RAPGEF1, RBFOX2, RBM6, RDX, REV3L, RNF150, RPL37, RPL7L1, RPLP0, RPLP2, RPRD1A, RPRD2, RPS5, RPS6,
RPS6KA5, RPS6KB1, RSBN1L, RTF1, RUFY1, SART3, SASH1, SCD, SDHC, SEC14L1, SENP6, SETD1B, SFMBT2, SFXN2, SHROOM3, SIDT1, SLA2, SLC1A5, SLC38A1, SLC39A11, SLC44A2, SLC9A1, SMAP1, SMARCA4, SMG7,
SMURF1, SNX1, SON, SPATS2, SPC24, SPNS1, SPPL3, SPTBN2, SQLE, SQSTM1, SREBF2, SRGAP1, SRPK2, ST8SIA4, STARD13, STAT1, STAT6, STXBP5, SUCLG1, SUCLG2, SULF2, SYPL1, TAF3, TANC1, TANC2,
TAPBP, TASOR2, TBC1D23, TBC1D5, TBC1D9, TBL1X, TBL1XR1, TCEAL4, TCF12, TENM3, TET2, THOC2, TIAM2, TMCC1, TMED3, TMEM178B, TNKS2, TOM1L2, TPD52L1, TRAP1, TRIM25, TRIM26, TRIM27, TRIM33, TRUB2,
TSC22D1, TSR1, TTC17, TTC19, TXNDC16, TYSND1, UBAP2L, UBE2B, UBE2D3, UBE2H, UBE2K, UBE2N, UBL3, UBL4A, UBR3, UGDH, UGGT1, UHRF2, UNK, UPF2, USP14, USP15, USP32, USP48, USP6NL,
USP7, VAPA, VAPB, VDAC2, VPS35, VPS72, WASL, WDFY3, WDR1, WDR70, WWOX, WWP1, YWHAB, ZBTB44, ZER1, ZFHX3, ZHX3, ZNF217, ZNF37A, ZNF718, ZNF782, ZRANB3, ZSWIM6, ZZEF1

Set: MCF7 BARICITINIB 10NM 24H
